Set: CPC006 SNUC4 6H-BRD-K49371609-0.09
Species: Homo sapiens
Database: Enrichr library LINCS L1000 Chem Pert
Set type: genes differentially expressed after treatment with a drug or compound
Resource: https://clue.io/

Up-regulated or higher (111):
- CALCRL (calcitonin receptor like receptor)
- ERG (ETS transcription factor ERG)
- MAGI1 (membrane associated guanylate kinase, WW and PDZ domain containing 1)
- EPB41L1 (erythrocyte membrane protein band 4.1 like 1)
- PRR14 (proline rich 14)
- CD80 (CD80 molecule)
- ATXN2L (ataxin 2 like)
- PATJ (PATJ crumbs cell polarity complex component)
- ARHGAP26 (Rho GTPase activating protein 26)
- MFNG (MFNG O-fucosylpeptide 3-beta-N-acetylglucosaminyltransferase)
- PARD3 (par-3 family cell polarity regulator)
- COPS7B (COP9 signalosome subunit 7B)
- ID4 (inhibitor of DNA binding 4)
- PMP22 (peripheral myelin protein 22)
- ATP6V0A1 (ATPase H+ transporting V0 subunit a1)
- KIR3DL1 (killer cell immunoglobulin like receptor, three Ig domains and long cytoplasmic tail 1)
- ITGB5 (integrin subunit beta 5)
- OPLAH (5-oxoprolinase, ATP-hydrolysing)
- KLHL20 (kelch like family member 20)
- CLOCK (clock circadian regulator)
- CYP51A1 (cytochrome P450 family 51 subfamily A member 1)
- TMEM230 (transmembrane protein 230)
- ENPP1 (ectonucleotide pyrophosphatase/phosphodiesterase 1)
- GRM5 (glutamate metabotropic receptor 5)
- ZNF83 (zinc finger protein 83)
- DTX2 (deltex E3 ubiquitin ligase 2)
- ACAA2 (acetyl-CoA acyltransferase 2)
- EPHX2 (epoxide hydrolase 2)
- IER3 (immediate early response 3)
- NPHS1 (NPHS1 adhesion molecule, nephrin)
- SEC23A (SEC23 homolog A, COPII component)
- KCNK1 (potassium two pore domain channel subfamily K member 1)
- XBP1 (X-box binding protein 1)
- EDEM1 (ER degradation enhancing alpha-mannosidase like protein 1)
- APOE (apolipoprotein E)
- ADSL (adenylosuccinate lyase)
- RRP12 (ribosomal RNA processing 12 homolog)
- L1TD1 (LINE1 type transposase domain containing 1)
- NPBWR2 (neuropeptides B and W receptor 2)
- TM6SF1 (transmembrane 6 superfamily member 1)
- AFF1 (ALF transcription elongation factor 1)
- ABI2 (abl interactor 2)
- NPAS1 (neuronal PAS domain protein 1)
- CDC14B (cell division cycle 14B)
- IFNGR1 (interferon gamma receptor 1)
- RBCK1 (RANBP2-type and C3HC4-type zinc finger containing 1)
- RTN3 (reticulon 3)
- MARS1 (methionyl-tRNA synthetase 1)
- APMAP (adipocyte plasma membrane associated protein)
- P2RY14 (purinergic receptor P2Y14)
- OR7A5 (olfactory receptor family 7 subfamily A member 5)
- OGT (O-linked N-acetylglucosamine (GlcNAc) transferase)
- COCH (cochlin)
- PRDM4 (PR/SET domain 4)
- KRT31 (keratin 31)
- ADD3 (adducin 3)
- PTMA (prothymosin alpha)
- TMEM109 (transmembrane protein 109)
- CAST (calpastatin)
- IL13RA1 (interleukin 13 receptor subunit alpha 1)
- HUNK (hormonally up-regulated Neu-associated kinase)
- NR4A2 (nuclear receptor subfamily 4 group A member 2)
- IFT122 (intraflagellar transport 122)
- IGFBP1 (insulin like growth factor binding protein 1)
- HNRNPL (heterogeneous nuclear ribonucleoprotein L)
- RBM34 (RNA binding motif protein 34)
- DCAF11 (DDB1 and CUL4 associated factor 11)
- ITCH (itchy E3 ubiquitin protein ligase)
- NPHP4 (nephrocystin 4)
- P2RY2 (purinergic receptor P2Y2)
- PPFIBP2 (PPFIB scaffold protein 2)
- PIP4K2A (phosphatidylinositol-5-phosphate 4-kinase type 2 alpha)
- CHD8 (chromodomain helicase DNA binding protein 8)
- QKI (QKI, KH domain containing RNA binding)
- ATP6AP2 (ATPase H+ transporting accessory protein 2)
- CLDN18 (claudin 18)
- XPO7 (exportin 7)
- APOA1 (apolipoprotein A1)
- KRIT1 (KRIT1 ankyrin repeat containing)
- HLA-DRA (major histocompatibility complex, class II, DR alpha)
- MTCL1 (microtubule crosslinking factor 1)
- ID3 (inhibitor of DNA binding 3)
- RARB (retinoic acid receptor beta)
- NEU2 (neuraminidase 2)
- ALDH3A2 (aldehyde dehydrogenase 3 family member A2)
- NALF2 (NALCN channel auxiliary factor 2)
- IL12A (interleukin 12A)
- ARSD (arylsulfatase D)
- ACOX1 (acyl-CoA oxidase 1)
- DLEC1 (DLEC1 cilia and flagella associated protein)
- COPS8 (COP9 signalosome subunit 8)
- ADCK2 (aarF domain containing kinase 2)
- HUS1 (HUS1 checkpoint clamp component)
- PGGT1B (protein geranylgeranyltransferase type I subunit beta)
- L1CAM (L1 cell adhesion molecule)
- CCNB1 (cyclin B1)
- NPAS2 (neuronal PAS domain protein 2)
- PTN (pleiotrophin)
- TAF6 (TATA-box binding protein associated factor 6)
- IL22RA1 (interleukin 22 receptor subunit alpha 1)
- ITGB6 (integrin subunit beta 6)
- TAF1D (TATA-box binding protein associated factor, RNA polymerase I subunit D)
- DNASE1L2 (deoxyribonuclease 1 like 2)
- LIG3 (DNA ligase 3)
- TCF12 (transcription factor 12)
- KCND3 (potassium voltage-gated channel subfamily D member 3)
- IDH3A (isocitrate dehydrogenase (NAD(+)) 3 catalytic subunit alpha)
- YRDC (yrdC N6-threonylcarbamoyltransferase domain containing)
- FBXO9 (F-box protein 9)
- IL16 (interleukin 16)
- PPIA (peptidylprolyl isomerase A)

Down-regulated or lower (68):
DIAPH1, CNPY2, SLC25A16, CACNB2, FKBP4, CDC25B, UTP25, ADGRB3, CHMP1B, TWF2, KLHL21, FAM13A, ANGEL2, ERGIC3, PGRMC1, CREBBP, AICDA, CYLD, DNAJC1, ICAM3, SOX11, SPATA6, ATF7IP, ATP6V1E1, POLD4,
EML3, BOP1, CDC42, CDV3, GATA3, BABAM2, ADAMTS2, CEP131, KDELR2, ATXN7L1, AGL, FOXM1, GLP1R, CCT8L2, PLS1, HFE, CTRB2, SPAG7, VPS28, CYP17A1, FPGS, ATP6V1D, DCUN1D4, SEC61A2, MYDGF,
BAIAP2, GRN, BRCA2, EPHA3, OR2W1, BSPRY, BCAT1, CREBL2, CADM4, CENPC, AP3S2, DNAJC4, CYP3A43, DNAJB4, IQGAP1, BCAT2, ANGPTL2, AQP1
